Gene set: BRD-A79768653_sirolimus_A549_24_h_0.04_um
Species: Homo sapiens
Database: Harmonizome dataset LINCS L1000 CMAP Signatures of Differentially Expressed Genes for Small Molecules
Set type: small molecule perturbation
Association: gene-small molecule associations by differential expression of gene following small molecule perturbation
Measurement: gene expression by L1000 assay

Increased expression (69):
DPYD, FBN1, TIMP1, MT1HL1, NPTX2, MT1X, FZD6, DST, DNAJC6, TFAP2C, KRT17, EFNA1, MSN, MMP7, SULF1, SST, MT1F, GAA, TSPAN4, SH3BGRL, KRT7, FEZ1, COL11A1, TRAPPC6A, CD55,
IGFBP7, TGFB1, IFITM3, ID4, LAMC2, SNAI2, CX3CL1, TCEAL9, HLA-E, SCNN1A, MFAP5, TGFBI, TNFSF10, KRT19, VCAN, H1-2, MT1H, YWHAE, MAPKAPK2, KRT14, DCN, FN1, COL1A2, FGFR2, DKK3,
LGALS8, PDGFD, GALC, CCN2, SOX4, H1-10, CYP1B1, VAT1, MT2A, H2AC6, GOLGA8H, EFEMP1, CLEC2B, APOD, THBS2, CA2, IVNS1ABP, CASP10, 1060P11.3

Decreased expression (37):
HMGCS2, SLC27A2, PTGDS, MS4A1, TOB1, SLC7A1, PAX5, CTSZ, KIF20A, CALML4, BANK1, ME1, DHRS2, BAG2, SERPINA1, STC2, CLU, TBX3, G0S2, CKS2, KHDRBS3, LYZ, LOXL1, IGHM, CCDC86,
PCK2, CDKN2A, DDC, RPS11, GEM, AGT, PHGDH, AUTS2, PFKP, MMP9, LRRC17, SDC2
